CPC019 VCAP 24H-BRD-K20000640-10.0
Homo sapiens, Enrichr library LINCS L1000 Chem Pert

Set type: genes differentially expressed after treatment with a drug or compound
Resource: https://clue.io/

Up-regulated or higher (85):
CAPRIN1, APOE, CDKN2D, ATP5PD, KIF17, IL17RB, EIF1AX, PPP2R5D, POGLUT2, ATXN2L, APIP, CALHM2, DLGAP2, BABAM2, SKIC2, BCKDHB, APBB2, NRF1, ASPN, GFAP, MVB12B, CEP85, JMJD7, WASHC4, PPARG,
NPR2, DDR2, PPP2R5B, GOLGA1, CDK1, HAVCR1, FGA, ATF2, CFH, ADAR, TTC23, ARIH1, ADCYAP1, GNAT1, ITIH3, AAGAB, ACBD3, C1orf35, ETAA1, ADH5, ASIC2, APEH, MLLT11, DPYSL4, COL19A1,
ADCK2, SPINK2, KAZN, ALDH1A3, MEST, PKP3, PLS1, HIC2, SPAG1, SPAG7, GPRASP3, C5, ATP5MJ, ESR1, APBA1, CD8B, CDC14B, DEFB1, ANKRA2, IQGAP1, DTNA, PPIL2, ETHE1, AKT1, CYP51A1,
SERPINB13, AHCYL2, CACNB2, CCDC144A, ATRAID, CACNA1I, ESYT1, CRB1, ADAMTS8, CFLAR

Down-regulated or lower (45):
ARSD, CDC25A, ASIC1, TPD52L2, UBE3B, C19orf53, PLXND1, RFX5, EED, ADGRE3, BRCA2, APBA2, ICA1, CABIN1, CRK, TGFBR2, ZNF862, SHB, LINC00115, LPGAT1, CTNND1, HNRNPL, DDX19A, CINP, SMNDC1,
DNAJC9, PRKACA, MBNL2, HMBS, RPL39L, CNOT4, ADRB2, HLA-DRA, SEC22B, DDX27, HLA-DQB1, EFCAB14, C6orf62, COPB2, CASP3, CYB561D2, APOC4, EIF4EBP1, ITGB4, SRC
